Organism: Homo sapiens
Source: Harmonizome dataset LINCS L1000 CMAP Signatures of Differentially Expressed Genes for Small Molecules
Set type: small molecule perturbation
Association: gene-small molecule associations by differential expression of gene following small molecule perturbation
Measurement: gene expression by L1000 assay

Increased expression (56):
1060P11.3 ABCF3 ACTB BAG3 CA12 CALB1 CLDN10 CLTB CLTC CPS1 CYP1B1 DDIT4 DHRS2 DNAJB1 DNAJB2 DNTTIP2 E2F2 EIF4G1 FABP5 FBLN5 FKBP5 GATM HERPUD1 HMGCS1 HMGCS2
HMOX1 HS3ST1 HSPA1A HSPA6 HSPH1 IGFBP2 IGFBP5 KLK11 KNG1 LRRC17 MAN1A1 MLLT11 NEAT1 NR2F2 PLEC PXMP2 RAD23B RRP12 SERPINA3 SERPINB3 SERPINB5 SFRP4 SLC27A2 SLC6A14 SLC75A1
TCN1 TFF3 TPD52L1 TSPAN8 TUBA4A UGT2B28

Decreased expression (74):
CYP4B1 DARS1 CXCL10 RIN2 CDK5R1 MMP9 BEX1 CCL20 PSMB9 DPT APOLD1 NR4A2 ID4 SOX11 INTS6 GJA1 CDC20 ROBO1 SULF1 AUTS2 MEF2C CCL5 MAFF NXN AURKA
SLC2A3 CTSS A2M RXYLT1 GAPDH FST CPE TFAP2A NPTX2 CDKN2A TNFSF10 RGS1 CRIM1 CX3CL1 TNFSF4 AGAP1 ADAMDEC1 MEIS1 RGS5 TIMM17B ADGRF5 PTTG1 GNG11 CD69 CXCL11
HLA-DQA1 KLHL9 KCNMA1 SPRY1 MXRA7 CEP15 TMEM47 ATP9A GREM1 RFNG TRIB2 EFNB2 ZNF395 MYBL1 PBX1 RBPMS NTS CALD1 EFS SAMSN1 CAV1 CD24 KCNK3 ADGRG6

Set: BRD-K88510285_B675700.cdx_SKMEL1_6.0_h_0.04_um
